# CRCGN008_HEPG2_24H:G05

Organism: Homo sapiens
Source: Harmonizome dataset Carcinogenome Chemical Perturbation Carcinogenicity Signatures
Set type: small molecule perturbation
Association: gene-small molecule perturbation associations by differential expression of gene following small molecule perturbation
Measurement: gene expression by L1000 assay

tetracycline 2.51 um perturbation at 24 h in HEPG2 (Carcinogenome)

Increased expression (31):
MLLT11, ADRB2, HLA-DMA, P4HTM, INPP4B, ABCC5, UBQLN2, PPARG, ARL4C, LOC122526780, GNAI1, CHEK2, RXYLT1, EGF, DCUN1D4, CDCA4, IKBKE, KLHL9, GATA2, ZNF518A, FPGS, CHN1, CAPNS1, PLSCR1, PAF1,
ZNF589, WASF3, GSTZ1, SNX7, MAGED1, USP9X

Decreased expression (43):
- SPAG4 (sperm associated antigen 4)
- TIMM9 (translocase of inner mitochondrial membrane 9)
- CAB39 (calcium binding protein 39)
- CHMP4B (charged multivesicular body protein 4B)
- LDHD (lactate dehydrogenase D)
- PCNA (proliferating cell nuclear antigen)
- IARS2 (isoleucyl-tRNA synthetase 2, mitochondrial)
- CCNB2 (cyclin B2)
- TLCD3A (TLC domain containing 3A)
- NGRN (neugrin, neurite outgrowth associated)
- CD320 (CD320 molecule)
- DHRS7 (dehydrogenase/reductase 7)
- RNF167 (ring finger protein 167)
- CRK (CRK proto-oncogene, adaptor protein)
- OXA1L (OXA1L mitochondrial inner membrane insertase)
- LSM5 (LSM5 homolog, U6 small nuclear RNA and mRNA degradation associated)
- NRIP1 (nuclear receptor interacting protein 1)
- ST6GALNAC2 (ST6 N-acetylgalactosaminide alpha-2,6-sialyltransferase 2)
- SLC6A3 (solute carrier family 6 member 3)
- BFSP2 (beaded filament structural protein 2)
- LSM6 (LSM6 homolog, U6 small nuclear RNA and mRNA degradation associated)
- NVL (nuclear VCP like)
- UBE2V2 (ubiquitin conjugating enzyme E2 V2)
- RBM34 (RNA binding motif protein 34)
- CCP110 (centriolar coiled-coil protein 110)
- AARSD1 (alanyl-tRNA synthetase domain containing 1)
- TOMM70 (translocase of outer mitochondrial membrane 70)
- GABRA4 (gamma-aminobutyric acid type A receptor subunit alpha4)
- CCL24 (C-C motif chemokine ligand 24)
- LGALS4 (galectin 4)
- KRT33A (keratin 33A)
- TACR3 (tachykinin receptor 3)
- SLC25A44 (solute carrier family 25 member 44)
- CITED1 (Cbp/p300 interacting transactivator with ED-rich tail 1)
- H2BC6 (H2B clustered histone 6)
- FLG (filaggrin)
- INCENP (inner centromere protein)
- LRAT (lecithin retinol acyltransferase)
- ZIC4 (Zic family zinc finger 4)
- ECEL1 (endothelin converting enzyme like 1)
- TARS2 (threonyl-tRNA synthetase 2, mitochondrial)
- CENPM (centromere protein M)
- BMX (BMX non-receptor tyrosine kinase)
